Organism: Rattus norvegicus
Source: Enrichr library DrugMatrix
Set type: genes differentially expressed in rat or human cells and tissues after a compound
Resource: https://ntp.niehs.nih.gov/drugmatrix/

Up-regulated or higher (323):
Abcb6, Abhd14a, Acaa2, Acadl, Acadvl, Acly, Acp2, Acsm2, Adnp, Adora3, Akr1a1, Alad, Amfr, Amigo3, Anp32a, Arpc1a, Atp5f1c, Atp5po, Atp6v0b, Atp6v0e2, Baz1b, Bbs2, Bckdhb, Bdh2, Bnip3l,
Bola1, Btf3, C13h1orf115, C18h18orf32, C1galt1c1, C1h9orf85, C5h1orf210, C7h8orf82, Calm3, Calml4, Cavin3, Ccdc126, Cct2, Cd74, Cdc50a, Cdh1, Cdhr5, Cdk1, Cdk19, Cfap20, Chd3, Ciao2a, Cib1, Cic, Clk4,
Cln6, Clpp, Cmbl, Cog2, Col2a1, Col6a3, Commd6, Cope, Cops4, Cops6, Cox14, Cox19, Cox7b, Cpt1a, Cryz, Cstb, Ctsf, Ctsl, Dao, Ddc, Decr1, Dennd6a, Dlg1, Dnajc15, Dnpep,
Dpp4, Dpp7, Dram2, Dus1l, Dusp11, Dync1li2, Echdc2, Eef1b2, Eef2, Eif2s1, Eif3g, Eif3h, Eif4a1, Eif5, Ephx2, Erlin1, Esd, Etfb, Ezr, Fahd2a, Fam20c, Fbxo9, Fbxw5, Fcgrt, Fgf9,
Fibp, Fkbp11, Flna, Fmnl3, Fn3k, Fth1, Fuca1, Fuom, Gbe1, Gchfr, Gda, Gdi2, Glb1, Glod5, Glul, Glyatl2, Gng13, Gpx8, Grhpr, Grpel1, Gss, Gsta2, Gstp1, Haao, Hadh,
Hao2, Haus4, Hccs, Hddc2, Hmga2, Hspa8, Hspe1, Id2, Igfbp2, Itpa, Ivd, Kcna2, Khk, Klk1b3, L3hypdh, Lage3, Lamtor2, Laptm4b, Lhpp, LOC100125365, LOC690109, Lrrc42, Macrod1, Mcrip2, Med21,
Mgst1, Mif, Mmp9, Mpp1, Mrpl15, Mrpl16, Mrpl28, Mrpl32, Mrpl41, Mrpl42, Mrpl43, Mrpl45, Mrpl53, Mrpl9, Mrps11, Mrps23, Mrps33, Mrps35, Mrps5, Mrps7, Msrb1, Mxd4, Myh11, Nap1l4, Nat8f3,
Naxd, Naxe, Ncbp1, Ncoa1, Ndufb8, Nfe2l2, Nfib, Nlgn2, Nme1, Nme2, Nr1h4, Nrep, Nsmce1, Ntmt1, Nubp1, Nudt14, Nudt16l1, Odc1, Oplah, Osgin1, Pacc1, Palm2akap2, Park7, Paxx, Per1,
Pfdn1, Pgcka1, Pitpnb, Plpp2, Pmpca, Pmvk, Pnpla2, Pc, Polr2i, Pop5, Popdc2, Ppie, Ppp1ca, Ppp1r1a, Ppp2cb, Prelid1, Prodh2, Prpf4b, Prph, Psma2, Psma4, Psma6, Psmb3, Psmb4, Psmb7,
Psmc2, Psmc4, Psmd4, Psmd6, Psme1, Pxmp2, Pxmp4, Ran, Rarres2, Rbbp6, Rbbp7, Rbis, Rbp1, Rbpms, Rdm1, Ren, Rho, Rhoc, Rims2, Rnaset2, Rnf19a, Rnls, Rpl13a, Rpl32, Rpl35a,
Rps10, Rps11, Rps15, Rps17, Rps20, Rps6, Rps8, Rsrc2, S100a16, Sar1b, Sars1, Scnm1, Scoc, Sctr, Selenof, Selenoh, Sert1, Sertad1, Skic8, Slc17a5, Slc22a18, Slc6a18, Slc9a3, Slco2b1, Smad5,
Snw1, Sod1, Son, Sparcl1, Srrm2, St3gal5, Tacr1, Tagln, Tagln2, Tarbp2, Tbca, Tbce, Tff3, Tgoln2, Timm10, Timm8a1, Tmed7, Tmem147, Tmem150a, Tmem223, Tmem252, Tmem256, Tmem38a, Tns1, Tpm2,
Trappc1, Tst, Tubb4b, Txnip, Ubl3, Uqcc2, Uqcrh, Urod, Use1, Usp2, Usp3, Uxt, Vim, Vps51, Washc3, Wbp1l, Wdr11, Wdr18, Xpo1, Yipf1, Yrdc, Ythdf1, Zbtb7a

Down-regulated or lower (277):
Mrfap1, Ldha, Pccb, Ak3, Manba, UGT1A6, Lrpap1, Slc7a12, Lamb1, Ctsh, Slc37a4, Adi1, Pts, Wsb2, Spp2, Kank1, Ndrg1, Dek, Fh, Gamt, Btbd1, Rida, Mrpl27, Eif4g2, RT1-Da,
Ehd1, Slc38a2, Npm1, Gatm, Degs1, Hk1, Igfbp5, Dlat, Akr1b1, Anp32e, Dio1, Acta2, Tceal9, Sdhd, Jtb, Cox5a, Tmed9, Micos10, Pgrmc1, Ppfibp1, Atp5mc3, Cyb5a, Atp5mf, Rpl23, Slc27a2,
RGD1565889, Atp6ap2, Rmnd5a, Rack1, Rpl6, Rbm39, Umod, Ivns1abp, Ostf1, Npc2, Cltc, Arf4, Ppp1cc, Rpsa, Fahd1, Lrp2, Ibsp, Txndc15, Crym, Rpl10, Hp1bp3, Slc22a12, Rpl39, P4hb, Dusp7,
Dgat2, Adss2, Actr10, Sult1c2a, Ufsp2, Cp, Srsf5, Ppp1r18, Cryab, Ppp2r1b, Acadm, Ahcy, Pnrc1, Prdx1, Slc25a30, Fbln5, C10h5orf15, Crtap, Agxt2, Cycs, Aadat, Ethe1, Gclc, Jade1, Araf,
Nit2, Dstn, Pah, Csrp1, Suclg1, Copa, Calb1, Galnt11, Uqcrc2, Ciapin1, Pcbp1, Col4a1, Slc25a3, Hbs1l, Hpn, Rpl29, Rheb, Pnrc2, Chpt1, Pgk1, Ndufv2, Cfl1, C1qbp, Ndufb7, Ndufb10,
Slc31a2, Tuba1b, Sptbn1, Bsg, Snx6, H1f0, Rps19, Lamp1, Isoc2b, Cxcl16, Hsbp1, Sdcbp, Cth, LOC100910973, Rraga, Abhd14b, Nit1, Apcs, Pabir1, Hnrnpk, Slc3a1, Cyp2e1, Pyroxd2, Msmo1, Tmlhe,
Gabarap, Ccdc47, Ces1c, Podxl, Nipsnap1, Srsf11, Bola3, Ttc1, Chd1l, Ctsd, Echs1, Atp5mc1, Pttg1ip, Dhtkd1, Ybx1, Kiaa1191, Perp, Acy1, Spp1, Gstt3, Rab11b, RGD1561181, Dpys, Pnp, Hoga1,
Serp1, Ermp1, Anxa5, Hibadh, Slc6a8, Dynll1, Macroh2a1, Enpep, Acsl3, Slco1a1, Skap2, Clk2, Fbp1, Cd63, Hacl1, Selenbp1, Nnt, Atp5f1d, Tpt1, Ccn2, Epcam, Rhot1, Coa5, Gclm, Pck1,
Slc22a2, Smpd1, Dcxr, Me1, Snx3, Sccpdh, Sypl1, Thnsl2, Cndp1, Ankmy2, Tram1, Ndufaf8, Tmem50a, Adhfe1, Cops9, Ldhb, Myh9, Etnk1, Cisd1, Egf, Tprg1l, Rpl10a, Samm50, Nek7, Selenop,
Bckdk, Tpm4, Ndufa5, Zfp36l1, Cs, Rnf5, Ldhal1, Rab11fip5, Chchd3, Tmed2, Isyna1, Raly, Pdk2, Akr7a3, Plekhb2, Nudt4, Dusp3, Atp6v1a, Dsp, LOC103690178, Uso1, Slc25a10, Ctbp1, Fmo3, Acox1,
Bri3, Vdac2, Pgam1, Cox7a2l, Bpnt1, Nedd4l, Nlrp6, Sparc, Gucy1b2, Hnrnpf, Fxyd2, Rfk, Psma1, Trir, Calm2, Sostdc1, Sdhb, Mdh2, Mtarc2, Osbpl9, Sephs2, Gpx3, Defb1, Dmgdh, Tsc22d1,
Tmbim6, Slc4a4

Gene list: Tacrolimus-134 mg/kg in CMC-Rat-Kidney-1d
